# CPC007 HA1E 24H-ncgc00183260-01-10.0

Organism: Homo sapiens
Source: Enrichr library LINCS L1000 Chem Pert
Set type: genes differentially expressed after treatment with a drug or compound
Resource: https://clue.io/

Up-regulated or higher (44):
- IGF1R (insulin like growth factor 1 receptor)
- HNRNPA3 (heterogeneous nuclear ribonucleoprotein A3)
- ABHD2 (abhydrolase domain containing 2, acylglycerol lipase)
- ARHGEF6 (Rac/Cdc42 guanine nucleotide exchange factor 6)
- ARMC6 (armadillo repeat containing 6)
- ZZZ3 (zinc finger ZZ-type containing 3)
- TALDO1 (transaldolase 1)
- JUN (Jun proto-oncogene, AP-1 transcription factor subunit)
- OSBPL3 (oxysterol binding protein like 3)
- ID3 (inhibitor of DNA binding 3)
- CD58 (CD58 molecule)
- ZNRF4 (zinc and ring finger 4)
- HBB (hemoglobin subunit beta)
- ZZEF1 (zinc finger ZZ-type and EF-hand domain containing 1)
- ACOX1 (acyl-CoA oxidase 1)
- MED13L (mediator complex subunit 13L)
- PPFIBP2 (PPFIB scaffold protein 2)
- CTSL (cathepsin L)
- CEP72 (centrosomal protein 72)
- ALDH1L1 (aldehyde dehydrogenase 1 family member L1)
- APOE (apolipoprotein E)
- XPNPEP2 (X-prolyl aminopeptidase 2)
- PSMD4 (proteasome 26S subunit ubiquitin receptor, non-ATPase 4)
- ATXN2L (ataxin 2 like)
- ASMT (acetylserotonin O-methyltransferase)
- H2BC8 (H2B clustered histone 8)
- PRB1 (proline rich protein BstNI subfamily 1)
- ZNF132 (zinc finger protein 132)
- CLCNKB (chloride voltage-gated channel Kb)
- ST8SIA3 (ST8 alpha-N-acetyl-neuraminide alpha-2,8-sialyltransferase 3)
- DGCR6L (DiGeorge syndrome critical region gene 6 like)
- TANC2 (tetratricopeptide repeat, ankyrin repeat and coiled-coil containing 2)
- ZNF839 (zinc finger protein 839)
- LILRB3 (leukocyte immunoglobulin like receptor B3)
- CEP76 (centrosomal protein 76)
- CYP2R1 (cytochrome P450 family 2 subfamily R member 1)
- ID4 (inhibitor of DNA binding 4)
- TMEM50A (transmembrane protein 50A)
- PRPF18 (pre-mRNA processing factor 18)
- DTX3 (deltex E3 ubiquitin ligase 3)
- B9D2 (B9 domain containing 2)
- EPRS1 (glutamyl-prolyl-tRNA synthetase 1)
- ASB6 (ankyrin repeat and SOCS box containing 6)
- PPIA (peptidylprolyl isomerase A)

Down-regulated or lower (34):
- BCL6 (BCL6 transcription repressor)
- NPHS2 (NPHS2 stomatin family member, podocin)
- SGCB (sarcoglycan beta)
- ZNF787 (zinc finger protein 787)
- PPP2R5A (protein phosphatase 2 regulatory subunit B'alpha)
- ZNF79 (zinc finger protein 79)
- TBC1D31 (TBC1 domain family member 31)
- CSN1S1 (casein alpha s1)
- BBX (BBX high mobility group box domain containing)
- ZNHIT2 (zinc finger HIT-type containing 2)
- EID1 (EP300 interacting inhibitor of differentiation 1)
- GPC4 (glypican 4)
- ZNHIT3 (zinc finger HIT-type containing 3)
- CCDC40 (coiled-coil domain 40 molecular ruler complex subunit)
- CLEC16A (C-type lectin domain containing 16A)
- ZSCAN2 (zinc finger and SCAN domain containing 2)
- CAPNS1 (calpain small subunit 1)
- CEP85 (centrosomal protein 85)
- H3-3B (H3.3 histone B)
- AMZ2 (archaelysin family metallopeptidase 2)
- COL4A6 (collagen type IV alpha 6 chain)
- ZNF783 (zinc finger protein 783)
- CHRNA6 (cholinergic receptor nicotinic alpha 6 subunit)
- CLPP (caseinolytic mitochondrial matrix peptidase proteolytic subunit)
- PDGFRL (platelet derived growth factor receptor like)
- ATP5MG (ATP synthase membrane subunit g)
- HCN2 (hyperpolarization activated cyclic nucleotide gated potassium and sodium channel 2)
- DCAF11 (DDB1 and CUL4 associated factor 11)
- CEND1 (cell cycle exit and neuronal differentiation 1)
- NQO2 (N-ribosyldihydronicotinamide:quinone dehydrogenase 2)
- CAPRIN1 (cell cycle associated protein 1)
- ATP13A1 (ATPase 13A1)
- ZNHIT6 (zinc finger HIT-type containing 6)
- CHMP3 (charged multivesicular body protein 3)
